Organism: Rattus norvegicus
Source: Enrichr library DrugMatrix
Set type: genes differentially expressed in rat or human cells and tissues after a compound
Resource: https://ntp.niehs.nih.gov/drugmatrix/

Up-regulated or higher (292):
Abcb6, Acta2, Actl6a, Adam15, Adamts1, Agrn, Aif1, Akt1, Ankrd13c, Anxa1, Anxa5, Ap2m1, Apoe, Arap1, Arhgdib, Atp13a1, Banf1, Bsg, C1qa, C1qb, C1qbp, C1qc, Calm2, Capg, Cavin3,
Ccdc80, Ccl6, Cd14, Cd63, Cd74, Cdipt, Cdk1, Cdkn2c, Cdv3l1, Cfl1, Cib1, Clcnka, Clec4a3, Clns1a, Clu, Cnppd1, Col18a1, Col4a1, Col6a1, Col6a3, Cope, Cops4, Cops6, Cops9, Copz1,
Csrp1, Ctla2a, Ctsd, Ctsl, Ctss, Cuta, Cyb561, Dab2ip, Dcn, Ddx24, Dhrs1, Diaph1, Dis3l, Dnajc15, Dnajc9, Dnpep, Dynll1, Eef2, Ehd2, Eif2s1, Eif3g, Eif4a1, Eln, Emc10, Epcam,
Etf1, Ezr, Fam111a, Fam120a, Fam98a, Fbl, Fbxw5, Fcgr3a, Fgf9, Fkbp1a, Flna, Fth1, Gars1, Gda, Glod5, Gmfg, Gpat4, Gpnmb, Gpx2, Grn, Gstp1, Guk1, Haus4, Havcr1, Hcfc1r1,
Hdac1, Hip1, Hmgb2, Hmgn1, Hmgn3, Hnrnpm, Hspa8, Ibsp, Ifngr1, Ints14, Isyna1, Itm2c, Itpa, Jak3, Jtb, Kctd1, Kdelr1, Pnp, Laptm4b, Lcn2, Ldha, Ldhal1, Lgals1, Lgals3, Lgals3bp,
Lig1, Loxl1, Lsp1, Ltbp4, Lyz2, Macroh2a1, Man2c1, Mbd3, Med25, Mgp, Mrpl17, Mrpl28, Mrps5, Msl2, Myadm, Myh9, Nap1l1, Naxe, Ndufb8, Ndufs7, Nedd4, Nedd8, Nherf1, Nid2, Nme2,
Nomo1, Notch2, Npc2, Nsun2, Ntmt1, Ola1, Ostf1, Pabir1, Pcolce, Pdia3, Pdlim4, Pfdn1, Pgam1, Pgap2, Phlda3, Pitpnb, Plec, Pmvk, Popdc2, Ppp1r18, Prc1, Prdx2, Psma4, Psma5, Psma6,
Psmb10, Psmb3, Psmb7, Psmc1, Psmc2, Psmc4, Psmd2, Psmd3, Psmd4, Psmd5, Psme1, Psme2, Ptpa, Pts, Pttg1ip, Rab11a, Rab11fip5, Rab17, Rack1, Raly, Ran, Rarres2, Rcn3, Ren, Rexo2,
RGD1561181, RGD1563521, Rhog, Rnaset2, Rnpep, Rnps1, Rpl10, Rpl10a, Rpl12, Rpl21, Rpl23, Rpl29, Rpl32, Rpl39, Rps10, Rps11, Rps15, Rps17, Rps19, Rps3a, Rps5, Rps6, Rps8, Rpsa, RT1-Da,
S100a13, S100a16, S100a4, Sae1, Sars1, Sec11a, Selenow, Septin4, Serpina10, Serpina3n, Serping1, Sf3b2, Sh3bgrl3, Shisa5, Slc34a2, Slpi, Snn, Snrpel1, Sparc, Spp1, Sptbn1, Sptlc1, Srrm2, Stmn1, Sulf2,
Swi5, Tagln, Tagln2, Tgm2, Timm13, Tle5, Tln1, Tmed10, Tmed9, Tmem176a, Tmem50a, Tnc, Tnfrsf12a, Tns1, Tob2, Tpm2, Tpm4, Tprg1l, Tpt1, Trappc1, Trim28, Triobp, Tspan3, Tuba1b, Tubb4b,
Tubb5, Txnip, Tyrobp, Ube2b, Ucp2, Uqcrh, Urod, Use1, Usp14, Usp5, Vim, Wfdc2, Wipf1, Ybx3, Zdhhc16, Zeb1, Zfp219

Down-regulated or lower (308):
Aadat Abhd14a Abhd14b Abhd17c Acaa1b Acaa2 Acadm Acat1 Acox1 Acsm2 Acss2 Acy1 Adh1c Adhfe1 Adora3 Adtrp Auh Agxt2 Ahcy Aifm1 Ak4 Akr1a1 Akr7a3 Aldh6a1 Anpep
Apcs Apoo Araf Aspa Atp1b1 Atp5f1a Atp5f1c Atp5mc1 Atp5pb Atp5po Atp6v0e2 Atp6v1a Bckdk Bdh2 Bkgd Bri3 C18h18orf32 Calb1 Calml4 Camk2n1 Cdc42 Cdo1 Ces1c Chd1l Chpt1
Ciapin1 Cisd1 Clcn1 Clp1 Clpx Cltrn Cmbl Cmpk1 Cndp1 Coa5 Comt Cox7b Cpeb4 Cpq Cryz Cstb Cth Ctsh Cxcl12 Cxxc5 Cyb5a Cycs Cyp2e1 Dao Dcxr
Ddc Decr1 Defb1 Degs1 Dgkg Dhtkd1 Dio1 Dmgdh Dpp4 Dpp7 Dpys Dram2 Dus1l Dusp7 Echdc2 Echs1 Eci3 Eef1b2 Egf Ephx1 Ephx2 Esd Ethe1 Fah Fahd1
Fbp1 Fbxo9 Fmc1 Fmo1 Fmo3 Fn3k Folr1 Fyttd1 G0s2 G6pc1 Gadd45a Galm Galnt11 Gamt Gatm Gc Gclc Gclm Gdi2 Gfm1 Ggh Glyatl2 Gnb1 Gpm6a Gpx3
Grhpr Grpel1 Gsta2 Gsta3 Gstt3 Gucy1b2 H1f0 Haao Hacl1 Hadh Hadhb Hao2 Herpud1 Hibadh Higd2a Hnmt Hnrnpk Hoga1 Hsbp1 Hspe1 Iah1 Id2 Idh3g Igfbp3 Igfbp5
Igsf11 Inmt Ivns1abp Kgd4 Khk Kiaa1191 Klk1b3 Kmo Lactb2 Lamp2 Lamtor1 Ldhb Ldhd LOC103690178 LOC302085 LOC494529 LOC690109 Lrp2 Lrpap1 Macrod1 Maf Marchf6 Mccc1 Mcee Me1
Mpc1 Mpst Mrpl15 Mrpl16 Mrpl41 Mrpl53 Msrb1 Nat8f3 Ncbp1 Ndfip1 Ndrg1 Ndufa3 Ndufb11 Ndufb5 Nfe2l2 Nipsnap1 Nit1 Nit2 Nlrp6 Nnt Nptxr Nr1h4 Nrep Nudt4 Oplah
Osgin1 P4hb Pacc1 Pah Palm2akap2 Park7 Pbld1 Pcbp1 Pcca Pccb Pck1 Pgap6 Pgk1 Pgrmc1 Phb2 Plau Plekha1 Plekhb2 Plpbp Pnrc1 Pold4 Pole4 Ppp1cc Ppp2ca Ppp2cb
Prdx1 Prodh2 Prph Prss8 Psat1 Psph Ptgr2 PTHR1 Pxmp2 Pxmp4 Pyroxd2 Rab29 Rbp1 RGD1565889 Rhot1 Rida Rnf5 Sar1b Sat2 Sc5d Scnm1 Scoc Scp2 Sdhb Sdhd
Selenbp1 Selenop Sephs2 Serp1 Sert1 Sft2d1 Slc16a1 Slc22a1 Slc22a12 Slc22a18 Slc22a2 Slc22a5 Slc25a10 Slc25a30 Slc27a2 Slc37a4 Slc38a2 Slc38a3 Slc39a8 Slc3a1 Slc4a4 Slc6a18 Slc7a12 Slco1a1 Slco1a8
Snw1 Snx3 Sod1 Sostdc1 Spp2 Srsf5 Stmp1 Sub1 Suclg1 Sult1c2a Sypl1 Tbca Tceal9 Tff3 Thada Thnsl2 Timm23 Tmbim6 Tmlhe Tpcn1 Tst Txn1 Ubl3 Ubqln1 Ugdh
UGT1A6 Umod Upb1 Uqcrc2 Vdac2 Vegfa Vps29 Zfp354a

Gene set: Bacitracin-380 mg/kg in Corn Oil-Rat-Kidney-5d
